Organism: Homo sapiens
Source: Harmonizome dataset LINCS L1000 CMAP Signatures of Differentially Expressed Genes for Small Molecules
Set type: small molecule perturbation
Association: gene-small molecule associations by differential expression of gene following small molecule perturbation
Measurement: gene expression by L1000 assay

Increased expression (42):
- 1060P11.3
- AFF1 (ALF transcription elongation factor 1)
- AKR1B10 (aldo-keto reductase family 1 member B10)
- ALDH1A1 (aldehyde dehydrogenase 1 family member A1)
- ANXA1 (annexin A1)
- BAALC (BAALC binder of MAP3K1 and KLF4)
- CHN1 (chimerin 1)
- CLEC2B (C-type lectin domain family 2 member B)
- CPS1 (carbamoyl-phosphate synthase 1)
- CPT1A (carnitine palmitoyltransferase 1A)
- DAPK1 (death associated protein kinase 1)
- DDIT4 (DNA damage inducible transcript 4)
- EFHD1 (EF-hand domain family member D1)
- ELOVL2 (ELOVL fatty acid elongase 2)
- ETV1 (ETS variant transcription factor 1)
- F2R (coagulation factor II thrombin receptor)
- HOXA5 (homeobox A5)
- HOXB7 (homeobox B7)
- IDO1 (indoleamine 2,3-dioxygenase 1)
- IRS2 (insulin receptor substrate 2)
- JADE2 (jade family PHD finger 2)
- KDM3A (lysine demethylase 3A)
- KRT15 (keratin 15)
- LAMB1 (laminin subunit beta 1)
- MAOB (monoamine oxidase B)
- MAP3K5 (mitogen-activated protein kinase kinase kinase 5)
- MYOF (myoferlin)
- NFIB (nuclear factor I B)
- NFIL3 (nuclear factor, interleukin 3 regulated)
- NNMT (nicotinamide N-methyltransferase)
- PHKA1 (phosphorylase kinase regulatory subunit alpha 1)
- PLIN2 (perilipin 2)
- RASGRP1 (RAS guanyl releasing protein 1)
- RGS2 (regulator of G protein signaling 2)
- SAP30 (Sin3A associated protein 30)
- SIK1 (salt inducible kinase 1)
- SRGN (serglycin)
- STOM (stomatin)
- SYNM (synemin)
- TFPI (tissue factor pathway inhibitor)
- TM4SF4 (transmembrane 4 L six family member 4)
- TSC22D3 (TSC22 domain family member 3)

Decreased expression (45):
ADRB2 AUTS2 BMP2 CCL20 CCND2 CCNE2 CD22 CDC42EP3 COL9A3 CSTA CXADR CXCL8 DUSP14 ETS1 FBN2 FGF13 FGFBP1 FOSL1 FST GADD45A GAS6 ICAM1 IL1B IL1RN JAG1
JUN KRT23 MARCKS MMP10 MS4A1 NEFL NOP16 PBX3 PI3 PTGS2 RBM34 RELB RND3 SDC4 SERPINB2 SLC39A6 TCFL5 TGFA UGDH VSNL1

Gene set: BRD-K49328571_dasatinib_HME1_3_h_0.04_um
